Set: Daptomycin_Hs 766T
Species: Homo sapiens
Database: Harmonizome dataset Tahoe Therapeutics Tahoe 100M Perturbation Atlas
Description: Daptomycin perturbation in Hs 766T cell line (Tahoe Therapeutics)
Set type: drug perturbation
Association: gene-drug perturbation associations by differential expression of gene following drug perturbation
Measurement: gene expression by RNA-seq

Increased expression (100):
- FLNB (filamin B)
- TRIO (trio Rho guanine nucleotide exchange factor)
- DOCK5 (dedicator of cytokinesis 5)
- FLNA (filamin A)
- PHLDB2 (pleckstrin homology like domain family B member 2)
- PLEC (plectin)
- GPRC5A (G protein-coupled receptor class C group 5 member A)
- CRIM1 (cysteine rich transmembrane BMP regulator 1)
- NRG1 (neuregulin 1)
- ITGBL1 (integrin subunit beta like 1)
- SRRM2 (serine/arginine repetitive matrix 2)
- EEF2 (eukaryotic translation elongation factor 2)
- DCBLD2 (discoidin, CUB and LCCL domain containing 2)
- HSP90B1 (heat shock protein 90 beta family member 1)
- SLTM (SAFB like transcription modulator)
- PLK2 (polo like kinase 2)
- ITSN1 (intersectin 1)
- CALR (calreticulin)
- HERC4 (HECT and RLD domain containing E3 ubiquitin protein ligase 4)
- UAP1 (UDP-N-acetylglucosamine pyrophosphorylase 1)
- MKI67 (marker of proliferation Ki-67)
- CAVIN1 (caveolae associated protein 1)
- ETS1 (ETS proto-oncogene 1, transcription factor)
- GPRC5B (G protein-coupled receptor class C group 5 member B)
- EIF3A (eukaryotic translation initiation factor 3 subunit A)
- F3 (coagulation factor III, tissue factor)
- ITGA6 (integrin subunit alpha 6)
- MYH9 (myosin heavy chain 9)
- ANO1 (anoctamin 1)
- SIPA1L3 (signal induced proliferation associated 1 like 3)
- ASPM (assembly factor for spindle microtubules)
- AMOTL1 (angiomotin like 1)
- FUT8 (fucosyltransferase 8)
- CENPF (centromere protein F)
- OSBPL3 (oxysterol binding protein like 3)
- NPM1 (nucleophosmin 1)
- KRT6A (keratin 6A)
- PLAT (plasminogen activator, tissue type)
- RASA3 (RAS p21 protein activator 3)
- CALM2 (calmodulin 2)
- PCDH1 (protocadherin 1)
- ANXA3 (annexin A3)
- PPP3CA (protein phosphatase 3 catalytic subunit alpha)
- ASAP2 (ArfGAP with SH3 domain, ankyrin repeat and PH domain 2)
- EPHA2 (EPH receptor A2)
- ARHGAP29 (Rho GTPase activating protein 29)
- NMT2 (N-myristoyltransferase 2)
- YOD1 (YOD1 deubiquitinase)
- LAMC1 (laminin subunit gamma 1)
- SPATS2 (spermatogenesis associated serine rich 2)
- HUWE1 (HECT, UBA and WWE domain containing E3 ubiquitin protein ligase 1)
- GOLGA4 (golgin A4)
- DPYSL2 (dihydropyrimidinase like 2)
- BNIP3L (BCL2 interacting protein 3 like)
- CNN3 (calponin 3)
- TNS3 (tensin 3)
- EHBP1 (EH domain binding protein 1)
- SLCO4A1 (solute carrier organic anion transporter family member 4A1)
- SLC6A6 (solute carrier family 6 member 6)
- RASAL2 (RAS protein activator like 2)
- LAMC2 (laminin subunit gamma 2)
- UACA (uveal autoantigen with coiled-coil domains and ankyrin repeats)
- CREB1 (cAMP responsive element binding protein 1)
- ANKRD1 (ankyrin repeat domain 1)
- ADAM10 (ADAM metallopeptidase domain 10)
- HSD17B2 (hydroxysteroid 17-beta dehydrogenase 2)
- RPL3 (ribosomal protein L3)
- LPAR1 (lysophosphatidic acid receptor 1)
- PDLIM5 (PDZ and LIM domain 5)
- COG6 (component of oligomeric golgi complex 6)
- DNAJC5 (DnaJ heat shock protein family (Hsp40) member C5)
- ELL2 (elongation factor for RNA polymerase II 2)
- USP47 (ubiquitin specific peptidase 47)
- PABPC1 (poly(A) binding protein cytoplasmic 1)
- BDNF (brain derived neurotrophic factor)
- THBS1 (thrombospondin 1)
- AKAP12 (A-kinase anchoring protein 12)
- QKI (QKI, KH domain containing RNA binding)
- FOSL1 (FOS like 1, AP-1 transcription factor subunit)
- MICAL2 (microtubule associated monooxygenase, calponin and LIM domain containing 2)
- ANP32B (acidic nuclear phosphoprotein 32 family member B)
- AFAP1 (actin filament associated protein 1)
- LAMB1 (laminin subunit beta 1)
- ANKRD11 (ankyrin repeat domain 11)
- DDAH1 (dimethylarginine dimethylaminohydrolase 1)
- TINAGL1 (tubulointerstitial nephritis antigen like 1)
- ADAMTS6 (ADAM metallopeptidase with thrombospondin type 1 motif 6)
- HSPA5 (heat shock protein family A (Hsp70) member 5)
- DYNC1H1 (dynein cytoplasmic 1 heavy chain 1)
- SAMD4A (sterile alpha motif domain containing 4A)
- TGFB2 (transforming growth factor beta 2)
- SAV1 (salvador family WW domain containing protein 1)
- SRGAP1 (SLIT-ROBO Rho GTPase activating protein 1)
- TXNRD1 (thioredoxin reductase 1)
- MYO10 (myosin X)
- GNL3 (G protein nucleolar 3)
- MARCHF4 (membrane associated ring-CH-type finger 4)
- SASH1 (SAM and SH3 domain containing 1)
- MUC5AC (mucin 5AC, oligomeric mucus/gel-forming)
- ARF4 (ARF GTPase 4)

Decreased expression (100):
- MTSS1 (MTSS I-BAR domain containing 1)
- NDRG1 (N-myc downstream regulated 1)
- IL1RAPL1 (interleukin 1 receptor accessory protein like 1)
- MEF2A (myocyte enhancer factor 2A)
- LDHA (lactate dehydrogenase A)
- TIMP3 (TIMP metallopeptidase inhibitor 3)
- PDE4D (phosphodiesterase 4D)
- CD55 (CD55 molecule (Cromer blood group))
- CD44 (CD44 molecule (IN blood group))
- GAPDH (glyceraldehyde-3-phosphate dehydrogenase)
- NAMPT (nicotinamide phosphoribosyltransferase)
- B2M (beta-2-microglobulin)
- ZC3HAV1 (zinc finger CCCH-type containing, antiviral 1)
- LRRFIP1 (LRR binding FLII interacting protein 1)
- LMO7 (LIM domain 7)
- RIGI (RNA sensor RIG-I)
- RPS21 (ribosomal protein S21)
- KMT2E (lysine methyltransferase 2E (inactive))
- PGK1 (phosphoglycerate kinase 1)
- FOXO1 (forkhead box O1)
- TXNIP (thioredoxin interacting protein)
- LOC112694756 (uncharaterized LOC112694756)
- KIAA1217 (KIAA1217)
- PALM2AKAP2 (PALM2 and AKAP2 fusion)
- FOXP1 (forkhead box P1)
- MBNL1 (muscleblind like splicing regulator 1)
- RAI14 (retinoic acid induced 14)
- RPLP1 (ribosomal protein lateral stalk subunit P1)
- NFATC2 (nuclear factor of activated T cells 2)
- HLA-B (major histocompatibility complex, class I, B)
- YWHAZ (tyrosine 3-monooxygenase/tryptophan 5-monooxygenase activation protein zeta)
- IFIT3 (interferon induced protein with tetratricopeptide repeats 3)
- IFITM1 (interferon induced transmembrane protein 1)
- FNDC3B (fibronectin type III domain containing 3B)
- DOK5 (docking protein 5)
- ASPH (aspartate beta-hydroxylase)
- LMNA (lamin A/C)
- DDX60L (DExD/H-box 60 like)
- ESYT2 (extended synaptotagmin 2)
- MSN (moesin)
- IFI44 (interferon induced protein 44)
- SEPTIN9 (septin 9)
- PLS3 (plastin 3)
- CAMK2D (calcium/calmodulin dependent protein kinase II delta)
- GRB10 (growth factor receptor bound protein 10)
- ZNFX1 (zinc finger NFX1-type containing 1)
- JMJD1C (jumonji domain containing 1C)
- STC1 (stanniocalcin 1)
- PALLD (palladin, cytoskeletal associated protein)
- CLU (clusterin)
- GNB1 (G protein subunit beta 1)
- IFI44L (interferon induced protein 44 like)
- CTNND1 (catenin delta 1)
- MBNL2 (muscleblind like splicing regulator 2)
- SAMD9 (sterile alpha motif domain containing 9)
- EMP1 (epithelial membrane protein 1)
- EXT1 (exostosin glycosyltransferase 1)
- MT2A (metallothionein 2A)
- AOPEP (aminopeptidase O (putative))
- RPS8 (ribosomal protein S8)
- DHRS3 (dehydrogenase/reductase 3)
- IFIT2 (interferon induced protein with tetratricopeptide repeats 2)
- ZMYND8 (zinc finger MYND-type containing 8)
- RPS2 (ribosomal protein S2)
- IFI6 (interferon alpha inducible protein 6)
- YWHAB (tyrosine 3-monooxygenase/tryptophan 5-monooxygenase activation protein beta)
- TPT1 (tumor protein, translationally-controlled 1)
- KCNMA1 (potassium calcium-activated channel subfamily M alpha 1)
- MYOF (myoferlin)
- IFITM3 (interferon induced transmembrane protein 3)
- SULF2 (sulfatase 2)
- YBX3 (Y-box binding protein 3)
- ERC2 (ELKS/RAB6-interacting/CAST family member 2)
- STAT1 (signal transducer and activator of transcription 1)
- CD9 (CD9 molecule)
- RAB10 (RAB10, member RAS oncogene family)
- DDX17 (DEAD-box helicase 17)
- IFI16 (interferon gamma inducible protein 16)
- IRF2BP2 (interferon regulatory factor 2 binding protein 2)
- RPS13 (ribosomal protein S13)
- MARCKS (myristoylated alanine rich protein kinase C substrate)
- PPDPF (pancreatic progenitor cell differentiation and proliferation factor)
- DIAPH1 (diaphanous related formin 1)
- EPB41L1 (erythrocyte membrane protein band 4.1 like 1)
- DPYD (dihydropyrimidine dehydrogenase)
- RBM39 (RNA binding motif protein 39)
- ERO1A (endoplasmic reticulum oxidoreductase 1 alpha)
- PKM (pyruvate kinase M1/2)
- TGM2 (transglutaminase 2)
- DSG2 (desmoglein 2)
- RAB7A (RAB7A, member RAS oncogene family)
- CAV1 (caveolin 1)
- MCL1 (MCL1 apoptosis regulator, BCL2 family member)
- ANXA1 (annexin A1)
- HSPG2 (heparan sulfate proteoglycan 2)
- TAGLN2 (transgelin 2)
- EIF4G2 (eukaryotic translation initiation factor 4 gamma 2)
- EIF2AK2 (eukaryotic translation initiation factor 2 alpha kinase 2)
- SLC5A3 (solute carrier family 5 member 3)
- PARP14 (poly(ADP-ribose) polymerase family member 14)
